Organism: Homo sapiens
Source: Harmonizome dataset NIBR DRUG-seq U2OS MoA Box Gene Expression Profiles
Set type: drug perturbation
Association: gene-drug perturbation associations by differential expression of gene following drug perturbation
Measurement: gene expression by RNA-seq

Increased expression (9):
- IGFL1 (IGF like family member 1)
- RHOG (ras homolog family member G)
- IFRD2 (interferon related developmental regulator 2)
- OST4 (oligosaccharyltransferase complex subunit 4, non-catalytic)
- RPS3 (ribosomal protein S3)
- SSR4 (signal sequence receptor subunit 4)
- CCNI (cyclin I)
- GPS1 (G protein pathway suppressor 1)
- APRT (adenine phosphoribosyltransferase)

Decreased expression (2):
- NCK2 (NCK adaptor protein 2)
- LETM1 (leucine zipper and EF-hand containing transmembrane protein 1)

Set: AB-41-IO16_10uM
Dose=10uM (Novartis)
